# BB-23-PM31_0.1uM

Organism: Homo sapiens
Source: Harmonizome dataset NIBR DRUG-seq U2OS MoA Box Gene Expression Profiles
Set type: drug perturbation
Association: gene-drug perturbation associations by differential expression of gene following drug perturbation
Measurement: gene expression by RNA-seq

Dose=0.1uM, 4-(1-Methylpiperidin-4-yl)oxy-5-propan-2-yl-6-(spiro[3.5]nonan-7-ylmethylamino)pyrimidine-2-carbonitrile, Cathepsin S Inhibitors targeting CTSS (Novartis, 146680893)

Increased expression (7):
MT1E, FRMD6, RPS2, EPHA2, PA2G4, TMSB10, RPL37

Decreased expression (64):
MAGED1 LAMTOR4 NPC2 KRT17 FOXP1 VPS28 CRYAB RPS16 RPS15 C12orf57 NDUFA11 RPS3 RAB11FIP4 RBP1 LGALS1 RPL18 ZNF90 DHRS2 SERPINB6 CXCL14 SSC4D RPS5 FAM50A UQCR11 RPL30
RPL5 CENPM PHPT1 COX5B RRM2 PDXK NENF UBB GAMT RABAC1 SIVA1 HHATL SLC12A7 PDLIM4 MRPL14 DDTL SNRPA TGFBI AMDHD2 PRKD2 CHMP7 FXYD6-FXYD2 NAGA MAGED2 TPM1
MIEN1 NDUFS2 PMM1 PARP2 MVP C2orf68 KRT75 WNT11 UBALD2 ABHD14A-ACY1 HAPLN1 PPIE AURKB MFAP2

Link: https://pubchem.ncbi.nlm.nih.gov/compound/146680893
